# CRCGN016_MCF10A.WT.HP_24H:M12

Organism: Homo sapiens
Source: Harmonizome dataset Carcinogenome Chemical Perturbation Carcinogenicity Signatures
Set type: small molecule perturbation
Association: gene-small molecule perturbation associations by differential expression of gene following small molecule perturbation
Measurement: gene expression by L1000 assay

dibromomannitol 11.09 um perturbation at 24 h in MCF10A.WT.HP (Carcinogenome)

Increased expression (14):
- TSEN2 (tRNA splicing endonuclease subunit 2)
- COMP (cartilage oligomeric matrix protein)
- RRS1 (regulator of ribosome synthesis 1)
- ACAA1 (acetyl-CoA acyltransferase 1)
- ADAM10 (ADAM metallopeptidase domain 10)
- HERPUD1 (homocysteine inducible ER protein with ubiquitin like domain 1)
- MAST2 (microtubule associated serine/threonine kinase 2)
- DHRS2 (dehydrogenase/reductase 2)
- PMAIP1 (phorbol-12-myristate-13-acetate-induced protein 1)
- CNRIP1 (cannabinoid receptor interacting protein 1)
- CGRRF1 (cell growth regulator with ring finger domain 1)
- HMOX1 (heme oxygenase 1)
- URGCP (upregulator of cell proliferation)
- CCL2 (C-C motif chemokine ligand 2)

Decreased expression (8):
NPDC1, HMG20B, GDF15, BASP1, ARID4B, SLC7A5, CBR3, RAI14
